Organism: Mus musculus
Source: Enrichr library RNAseq Automatic GEO Signatures Mouse
Set type: genes differentially expressed between conditions of a GEO RNA-seq study

Up-regulated or higher (250):
1500011B03Rik 1700010I14Rik 2310030G06Rik Abhd2 AC132444.1 Acss2 Actn3 Ada Adgrf3 Aire Ak7 Alpk3 Aoc3 Aox1 Apobec3 Arl14ep Art5 Atp8b5 Bbs7 BC049715 BC064078 Bccip Bend4 Best3 Bivm
Bnip5 Brms1 Bsn C3 Ca14 Ca5b Ca9 Castor1 Catsperd Cav2 Cblb Ccdc63 Ccdc92 Cd200r2 Cd2bp2 Cdcp2 Cemip Clec2l Clnk Cnnm2 Cnot12 Cpne5 Csf2rb2 Cspg4 Ctbp2
Cxxc1 Cyp11a1 Cyp2c23 Cytip Dctpp1 Ddit4 Ddr1 Dhrs9 Dlg3 Dnaaf3 Dnajb13 Dnajb5 Dnajc28 Dsel Rho Eef2k Eif2ak1 Emc9 Epcip Ereg Exo5 Fam167b Fam169b Fank1 Farp1
Fbxo27 Fcgr3 Fitm1 Flnc Folr1 Fyn Galnt6 Gapt Garin3 GM10040 GM10721 GM10722 Gm11853 Gm14752 Gm17093 GM20503 GM21738 Gm2959 GM42742 Gm6112 Gm8005 Gm973 Gpr183 Grb7 Grhpr
Gypa H1f0 H1f2 H2-Q4 H2-T27 H2ac25 H3c14 Hip1r Hirip3 Hvcn1 Igf1r Iqcg Itga7 Itih5 Itk Ivns1abp Kcnj6 Kdm4c Kdsr Kif17 Kif24 Lag3 Lgals3 Lgals7 Loxl3
Lpgat1 Lrtm2 LTO1 Lyplal1 Map1b Mapk8ip1 Mapre3 Mesd Mpzl2 Mroh6 Mylpf Myo7a Nacad NAT6 Nat9 Ndst2 Nek10 Nherf1 Nlrx1 Noct Nol12 Noxred1 Nr5a1 Nrxn2 Nucb2
Oas2 Oplah Or7e165 Or7e166 Otud6b Otx1 Palm3 Pcdhga4 Pcdhgb1 Pcdhgb2 Pclo Pde3b Phf7 Pigo Pitpnm2 Plin1 Pnrc1 Poglut2 Polr1e Ppp1r36dn Prnp Prss42 Prss8 Psme1 Psph
Ptch2 Ptpn3 Ptprcap Rab11fip4 Rab3gap1 Rasd1 Rcn3 Rfc2 Rffl Rgp1 Rinl Rnf20 Rps13-ps1 Rps15a-ps7 Rps8-ps1 Rsf1 Runx2 Rusc2 Samd4 Septin1 Serinc2 Serpinf1 Sgsh Sh2d2a Slc16a3
Slc30a2 Slc38a12 Slc38a6 Lat2 Slco1a6 Slco3a1 Slfn4 Smo Snrnp48 Snx31 Spmip11 Ssc5d Stpg1 Supt5 Sv2c Syngr1 Tfpi Tmem51 Tmem64 Tnfsf4 Tnk1 Tnnt1 Tph1 Tpp1 Trim2
Trim32 Trio Trpc5os Tspear Tspyl4 Ttll2 Tulp1 Upf3b Utp11 Utp14a Vsig10 Xrcc5 Zdhhc25 Zfp207 Zfp292 Zfp518b Zfp575 Zfp696 Zfp980 Zfp985 Zfyve1 Zg16 Zrsr2-ps1 Zscan2 Zscan29

Down-regulated or lower (250):
1110002E22Rik, 9130008F23Rik, Abcc1, Abhd17b, Acsl1, Acss1, Acta2, Add2, Adgra3, Adgre1, Adgrg3, Ahnak, Akr1e1, Amacr, Ank3, Apobec1, Atp2b1, Atp8b4, B3gnt5, Bambi, Bank1, Bcl2l1, Bicd1, Bid, Bin1,
Btg1, Btnl9, C3ar1, Cacnb2, Cadm4, Capn5, Cask, Cbfa2t3, Ccdc112, Ccdc122, Ccr1, Cd163, Cd180, Cd69, Cda, Celf4, Cers2, Ces2c, Clcn3, Clec4d, Clec4e, Clec5a, Cltrn, Cped1, Cplx2,
Crtc1, Ctla2a, Ctla2b, Cttnbp2nl, Cyren, Dnajc12, Draxin, Dusp4, Dusp6, Dusp7, Dync2li1, E2f2, Eda2r, Egfl6, Etv5, F13a1, F2rl2, F5, Fam20a, Fam241a, Fam3c, Fam50b, Fbxl5, Fcgr1, Fgf23,
Fhl3, Fkbp6, Frmd6, Frmpd3, Galnt11, Gas7, Gbe1, Gclm, Gm10941, Gm42674, Gm7694, Gng2, Grap2, Gstm2, Gtpbp8, Hacd4, Hba-a1, Hemgn, Hgsnat, Hip1, Hsd3b8, Htra3, Id1, Ier2, Igfbp4,
Il2rb, Il34, Inafm1, Inf2, Irag1, Itgb7, Itsn1, Jcad, Junb, Kcnk1, Kcnk5, Kcnn4, Klhl6, Lamc2, Lat, Lcp2, Lgmn, Lipc, Lmo2, Lpp, Lst1, Ly6g6d, Lyl1, Lyve1, Mfsd2b,
Mgst2, Micall2, Mindy1, Mmp9, Moxd2, Msh5, Msmo1, Mt1, Mt2, Mtap, Muc13, Muc4, Myh3, Mylk, Myof, Nap1l3, Ndrg1, Nek6, Neo1, Nfix, Nfxl1, Nhsl2, Nhsl3, Ninj1, Nos1,
Nphp1, Nptxr, Nrros, Nxpe5, Olfm3, P2rx1, Pde6b, Phldb1, Pik3cb, Plac1, Prag1, Prdx2, Prkar2b, Prmt8, Pros1, Prtn3, Prune1, Psma8, Ptafr, Ptgr1, Ptgs1, Ptprf, Tns1, Qtman, Rab12,
Rai14, Rap1b, Rap2a, Rapgef3, Rasa1, Rasgrp2, Rasgrp4, Rbms1, Rdh14, Rfx2, Rhoc, Rnf150, Rnf217, RP24-77E13.10, S100a10, S100a4, Sapcd1, Selenbp2, Sell, Selp, Spp1, Sh3gl1, Siah1b, Sik1, Sla2,
Slc24a5, Slc25a40, Slc48a1, Slco4a1, Smad3, Smim20, Smim3, Sntb2, Snx2, Snx24, Snx9, Socs3, Spata13, Srgap3, Srxn1, Ssx2ip, St3gal4, Stard3nl, Stk26, Syt16, Tiparp, Tlr4, Tmem140, Tmem164, Tmem40,
Tnfsf11, Tnk2, Tpm1, Trgc1, Trim27, Tspoap1, Ttc39c, Ttc8, Tuba8, Tubb6, Tuft1, Txnip, Ubash3b, Ubtd2, Usp12, Usp17la, Usp17ld, Usp18, Xbp1, Zc2hc1a, Zdhhc15, Zfp560, Zfp608, Zmat1, Zyx

Gene set: Translatome L10 R98S Serine GSE106529 1
Study: GSE106529
